Organism: Homo sapiens
Source: Harmonizome dataset Carcinogenome Chemical Perturbation Carcinogenicity Signatures
Set type: small molecule perturbation
Association: gene-small molecule perturbation associations by differential expression of gene following small molecule perturbation
Measurement: gene expression by L1000 assay

Increased expression (73):
- INPP4B (inositol polyphosphate-4-phosphatase type II B)
- E2F2 (E2F transcription factor 2)
- MOK (MOK protein kinase)
- MLLT11 (MLLT11 transcription factor 7 cofactor)
- CIAO3 (cytosolic iron-sulfur assembly component 3)
- LCN2 (lipocalin 2)
- HERC6 (HECT and RLD domain containing E3 ubiquitin protein ligase family member 6)
- SIRT3 (sirtuin 3)
- CSK (C-terminal Src kinase)
- DNM1 (dynamin 1)
- ZNF589 (zinc finger protein 589)
- CRTAP (cartilage associated protein)
- CCL2 (C-C motif chemokine ligand 2)
- CEBPZ (CCAAT enhancer binding protein zeta)
- PEX11A (peroxisomal biogenesis factor 11 alpha)
- RELB (RELB proto-oncogene, NF-kB subunit)
- AXIN1 (axin 1)
- SNAP25 (synaptosome associated protein 25)
- IKZF1 (IKAROS family zinc finger 1)
- P4HTM (prolyl 4-hydroxylase, transmembrane)
- MAMLD1 (mastermind like domain containing 1)
- CHN1 (chimerin 1)
- PPP1R13B (protein phosphatase 1 regulatory subunit 13B)
- FPGS (folylpolyglutamate synthase)
- ADGRE5 (adhesion G protein-coupled receptor E5)
- ETS1 (ETS proto-oncogene 1, transcription factor)
- ALDOC (aldolase, fructose-bisphosphate C)
- GPER1 (G protein-coupled estrogen receptor 1)
- ABHD4 (abhydrolase domain containing 4, N-acyl phospholipase B)
- CCNF (cyclin F)
- DNMT3A (DNA methyltransferase 3 alpha)
- EVL (Enah/Vasp-like)
- NDUFB6 (NADH:ubiquinone oxidoreductase subunit B6)
- DNAJB2 (DnaJ heat shock protein family (Hsp40) member B2)
- NCKIPSD (NCK interacting protein with SH3 domain)
- ABCC5 (ATP binding cassette subfamily C member 5)
- ANXA3 (annexin A3)
- VSNL1 (visinin like 1)
- GABRA1 (gamma-aminobutyric acid type A receptor subunit alpha1)
- NUDT9 (nudix hydrolase 9)
- HTR1F (5-hydroxytryptamine receptor 1F)
- FCHO1 (FCH and mu domain containing endocytic adaptor 1)
- NTSR2 (neurotensin receptor 2)
- NOSIP (nitric oxide synthase interacting protein)
- PRUNE1 (prune exopolyphosphatase 1)
- DIPK1A (divergent protein kinase domain 1A)
- SP4 (Sp4 transcription factor)
- KCNK1 (potassium two pore domain channel subfamily K member 1)
- MKNK1 (MAPK interacting serine/threonine kinase 1)
- EPHA3 (EPH receptor A3)
- HDHD3 (haloacid dehalogenase like hydrolase domain containing 3)
- ATP6V1G2 (ATPase H+ transporting V1 subunit G2)
- BPY2B (basic charge Y-linked 2B)
- MS4A5 (membrane spanning 4-domains A5)
- VCY1B (variable charge Y-linked 1B)
- CACNB4 (calcium voltage-gated channel auxiliary subunit beta 4)
- DEAF1 (DEAF1 transcription factor)
- GPR22 (G protein-coupled receptor 22)
- CCDC186 (coiled-coil domain containing 186)
- MELTF (melanotransferrin)
- IFNA21 (interferon alpha 21)
- ENTPD5 (ectonucleoside triphosphate diphosphohydrolase 5)
- VGLL4 (vestigial like family member 4)
- SNCB (synuclein beta)
- RNASEL (ribonuclease L)
- BHLHE40 (basic helix-loop-helix family member e40)
- TUBB4A (tubulin beta 4A class IVa)
- LGI1 (leucine rich glioma inactivated 1)
- METTL16 (methyltransferase 16, RNA N6-adenosine)
- NAA15 (N-alpha-acetyltransferase 15, NatA auxiliary subunit)
- LRBA (LPS responsive beige-like anchor protein)
- MYO3A (myosin IIIA)
- P2RY10 (P2Y receptor family member 10)

Decreased expression (41):
- TM9SF3 (transmembrane 9 superfamily member 3)
- TLCD3A (TLC domain containing 3A)
- TCTN1 (tectonic family member 1)
- CAB39 (calcium binding protein 39)
- ZMIZ1 (zinc finger MIZ-type containing 1)
- NGRN (neugrin, neurite outgrowth associated)
- CDC20 (cell division cycle 20)
- CRELD2 (CRELD disulfide isomerase 2)
- LDHD (lactate dehydrogenase D)
- YTHDF1 (YTH N6-methyladenosine RNA binding protein F1)
- CCNB2 (cyclin B2)
- TBC1D10C (TBC1 domain family member 10C)
- FASTKD5 (FASTK mitochondrial RNA regulator 5)
- SLC7A5 (solute carrier family 7 member 5)
- ENOPH1 (enolase-phosphatase 1)
- FBXL12 (F-box and leucine rich repeat protein 12)
- HMGCS1 (3-hydroxy-3-methylglutaryl-CoA synthase 1)
- SLC35F2 (solute carrier family 35 member F2)
- HERPUD1 (homocysteine inducible ER protein with ubiquitin like domain 1)
- CARMIL1 (capping protein regulator and myosin 1 linker 1)
- MAPK13 (mitogen-activated protein kinase 13)
- PPP2R5E (protein phosphatase 2 regulatory subunit B'epsilon)
- CRYZ (crystallin zeta)
- NLRP4 (NLR family pyrin domain containing 4)
- DYNLT3 (dynein light chain Tctex-type 3)
- LRPAP1 (LDL receptor related protein associated protein 1)
- EIF5 (eukaryotic translation initiation factor 5)
- TRIB3 (tribbles pseudokinase 3)
- MAD2L1BP (MAD2L1 binding protein)
- RBM15 (RNA binding motif protein 15)
- MALT1 (MALT1 paracaspase)
- TMEM260 (transmembrane protein 260)
- HSPA1A (heat shock protein family A (Hsp70) member 1A)
- GLOD4 (glyoxalase domain containing 4)
- TBX2 (T-box transcription factor 2)
- AGL (amylo-alpha-1,6-glucosidase and 4-alpha-glucanotransferase)
- RNF4 (ring finger protein 4)
- SLC1A4 (solute carrier family 1 member 4)
- UBE3C (ubiquitin protein ligase E3C)
- FCGBP (Fc gamma binding protein)
- PITPNA (phosphatidylinositol transfer protein alpha)

Gene set: CRCGN012_HEPG2_24H:I12
(3s,16r,17s)-17-acetyl-3-hydroxy-10,13-dimethyl-2,3,4,7,8,9,10,11,12,13,14,15,16,17-tetradecahydro-1h-cyclopenta[a]phenanthrene-16-carbonitrile 0.66 um perturbation at 24 h in HEPG2 (Carcinogenome)
